Organism: Homo sapiens
Source: Harmonizome dataset Tahoe Therapeutics Tahoe 100M Perturbation Atlas
Set type: drug perturbation
Association: gene-drug perturbation associations by differential expression of gene following drug perturbation
Measurement: gene expression by RNA-seq

Increased expression (100):
VCL GBE1 PCLO CEMIP FNDC3B RNF213 VMP1 ARID5B RNF150 AKAP12 ZSWIM6 ANTXR1 GLCCI1 PLAT CCNG2 BCAS3 RIGI NPAS2 THBS1 RAD51B STAT1 FHIT STAT3 SOD2 FRMD4A
CD55 LGR5 NR4A3 MCL1 SLC2A3 TLE4 PDE10A TPM1 ZBTB20 RAP1B ZC3HAV1 PMP22 SP100 THSD4 MX2 PLSCR1 HIVEP2 SLC38A2 STK38L SLC16A3 AGAP1 TIMP3 LPP PARP14 ELL2
PHF3 IFI44L DDX60L GSE1 NFKB1 PTGS2 BDKRB2 NR4A1 CCDC57 PDE4D NRG1 TANK TET1 CDK12 TBC1D22A PCBP3 ST6GALNAC3 HUWE1 RABGAP1L CEMIP2 SPTBN1 INTS6 SMYD3 ACTR3 UBAP2
EIF2AK2 BPTF PLEKHA4 ZBTB1 DUSP16 FHL2 BABAM2 MYO1E ANKS1A FNDC3A PPP1R10 KCTD16 KDM4C PCCA GMDS ADARB1 TFPI PDE3A RPTOR TUFT1 HOMER1 OSMR ENPP2 ASPH FER

Decreased expression (100):
DDX1, GAPDH, PTMA, VIM, MAP1B, COL1A1, SYT1, IGF2, NUCKS1, RPL19, RPS6, RPLP1, HSP90AA1, RPL23, RPL35A, TOP2A, COL3A1, HSP90AB1, EIF1, HELZ, WDR45B, S100A6, TMSB10, PKM, ANXA2,
ARID4B, LPIN1, FTL, GLG1, FAM13A, PABPC1, RBPJ, SCN9A, MARCHF6, AHNAK, RACK1, DCAF7, SCG2, HSPA5, NFAT5, GULP1, NPEPPS, RPL34, RPS19, APP, LMNA, PRKCA, HMBOX1, HSPD1, TPT1,
TENT5A, RPL12, ACTG1, SPAG9, RPL31, PTPN13, RPS24, GNAS, KDM3A, PTPRK, RPL38, TAF1D, MAP4, ASH1L, EEF2, MSI2, PRRC2B, C1orf21, SETD5, RPLP0, CSDE1, CUL3, CCND1, MARCKS, VDAC1,
TMEM123, RPS12, RPS16, RPL36, POTEF, LCORL, WAC, SPARC, PPM1D, GOLGA4, RPS27, NME2, EIF4A1, DKK2, NF1, SMAD3, TPR, YWHAZ, RPL32, TLK2, AOPEP, ATRNL1, HAND2, SMURF2, CDC27

Gene set: Selinexor _CHP-212
Selinexor perturbation in CHP-212 cell line (Tahoe Therapeutics)
